Organism: Rattus norvegicus
Source: Enrichr library DrugMatrix
Set type: genes differentially expressed in rat or human cells and tissues after a compound
Resource: https://ntp.niehs.nih.gov/drugmatrix/

Up-regulated or higher (284):
Abcb11 Acaa1b Acaa2 Acly Acyp1 Adi1 Auh Ahcy Ak3 Akap4 Akr1a1 Akr7a3 Alb Ankrd46 Aox1 Apoa1 Apoa2 Apoc1 Atp5f1a Atp5f1d Atp5mc1 Atp5mc2 Atp5pb Atp5po Atp6v1f
Azgp1 Baat Babam2 Bet1 Bkgd Bri3 Bsg C1qbp C5h1orf50 Ca5a Calm2 Cbr4 Ccs Cdip1 Cela1 Chmp5 Ciapin1 Cib1 Cidea Cideb Cisd1 Cldn3 Clu Comt Copb2
Cope Cops4 Cops9 Cox5a Cpt1a Creg1 Crym Csad Cstb Cxcl9 Cxxc5 Cyb5a Cycs Cyp2c11 Cyp2c6 Cyp3a18 Cyp3a23-3a1 Dazap1 Ddc Ddx1 Decr1 Degs1 Dhdds Dhrs1 Dnaja2
Dsp Eif2s1 Eif4ebp1 Emc2 Emc3 Enpp2 Epcam Ephx1 Erlin1 Erp29 Esd Ethe1 Fasn Fh Fkbp11 Fmo1 Fmo3 Fmo5 Ftcd Gamt Gc Gcgr Gclm Glyatl2 Grpel1
Gsta2 Gstm1 Gsta3 Gstt3 Gys2 Haao Hacl1 Hadh Hao2 Hcfc1r1 Hdip1 Herpud1 Hmgn1 Hp Hprt1 Hsd17b2 HSD3B Hspa8 Icam1 Ifrd2 Immt Inmt Itpa Ivns1abp Jade1 Jtb
Khk Klc4 Pnp Lage3 Lamtor2 Ldha Ldhd LOC679725 Lrp11 Lyplal1 Mat2b Mdh2 Mgst1 Micos10 Mif Mpst Mrpl16 Mrpl17 Mrpl53 Mrps23 Mrps25 Mrps30 Mrps33 Mrps35 Mrps7
Mrps9 Msrb1 Mtarc2 Naxe Ndufa10l1 Ndufa5 Ndufb8 Ndufs7 Nedd8 Nherf1 Nipsnap1 Nipsnap3a Nme2 Nqo1 Nr1i2 Orm1 Pacc1 Pacsin3 Pah Pbld1 Pdk1 Perp Pfdn1 Pfkfb1 Pgam1
Pigr Pklr Plbd2 Plin3 Plpp2 Pnpla2 Pc Pold4 Ppa1 Ppif Prdx1 Prpsap2 Psma1 Psma2 Psma6 Psmb7 Psme1 Ptgr1 Pxmp4 Pyroxd2 Rab11a Rab5if Rack1 Rdh16 Reep6
Retreg1 Rexo2 RGD1561181 RGD1564906 Rnd2 Rnf181 Rnf7 Rnls Rpl6 Rps10 Rps15 Rpsa Samm50 Sccpdh Sdhd Sds Sec11a Sec11c Sec23b Selenbp1 Serp1 Serpina10 Slc22a1 Slc22a18 Slc25a10
Slc25a3 Slc2a2 Slc2a5 Slc37a4 Slc38a3 Slc39a4 Smim14 Snx3 Sorbs1 Spp2 Sqor Srm Ssr2 Stap2 Stard10 Stat2 Stbd1 Stradb Taldo1 Tarbp2 Tbca Timm13 Timm23 Tmed2 Tmed9
Tmem14c Tmem205 Tmem218 Tmem223 Tmem50a Tmem97 Tmt1a Tprg1l Tpsb2 Trappc13 Trappc6a Tst Ttc1 Tubb4b Ube2b Ufsp2 Ugdh UGT1A6 Ugt2b15 Ung Upb1 Uqcrc2 Urah Use1 Uso1
Usp5 Vdac3 Vps25 Vps29 Wbp2 Wfdc2 Xirp1 Yipf5

Down-regulated or lower (316):
Amacr, Pdia3, Chka, Lsr, Serpind1, Slc39a8, Wbp1l, Sult1a1, Glod5, Fabp1, Hnrnpm, Cyp2e1, Sigmar1, Etfb, Tsc22d1, Fbxo9, Acsl4, G0s2, Rbp1, Cdc50a, Btg2, RT1-Da, Ivd, Acsl1, Spcs3,
LOC100125365, Sumo3, Pttg1ip, LOC120101643, Fcna, Cd14, Apoe, Rnaset2, Pmvk, Arap1, Scarb1, Cmtr1, Sert1, Snw1, Igfbp3, Pck1, C3, Itih4, Ca3, Dgat2, Glul, Cth, Son, Serpina3c, Sdc2,
Plekhb1, Crot, Slc16a1, Psmg1, Nrep, Cyp4f6, Gk, Plaat3, Rnf8, Aldh6a1, Vtn, Ywhag, Mrps16, Cox7b, Slc27a2, Prlr, Cyp2a2, Scp2, Lipc, Pdia4, Lcn2, Tat, Idi1, C9, Rarres2,
Pemt, Net1, Acadl, Depp1, Ndufb7, Nlgn2, Acads, CES5, Prph, Mgat4b, Txnip, Tsku, Dynlt3, Cbs, Ppp1r3c, Slc25a30, Rnase4, Pkdcc, Cdo1, Grhpr, Ankrd13c, Rpl10, Helz2, Rpl32, Ndufb10,
Pon1, Echs1, Akr1d1, Ier2, RGD1565157, Hal, Fads2, Lypla1, Ctdsp1, Mst1, Fgb, Acox2, Tent2, Ebp, Tacr1, Tmpo, Cxcl12, Insig2, Aif1, Srd5a1, C1s, Mpc1, Dlc1, Tars1, Ncl-ps1,
Napa, Kctd6, Prodh2, Kmo, Gck, Papss2, Tmed7, Prdx4, Fetub, Tmem176a, Popdc2, Avpr1a, Rcbtb2, Eif3h, C1qc, Hhex, F10, Sult2a1, LOC685548, Acsl3, Abcc6, Stac3, Pnrc1, C4bpa, Arf5,
Mrps12, Ldhal1, Mat1a, Prodh1, Cdh1, Ehhadh, C1qb, Clcc1, Nos2, Adhfe1, Zfp36l1, Gdi2, Rab38, Tpt1, Cyp2f4, Oas1k, Eif5, Cyp2c22, Apcs, Fahd2a, Tollip, Plg, Plbd1, Sparc, Hrg,
Tmem135, Pgrmc2, Aadat, Cfi, Marchf6, Tgm2, Serpina3m, Kynu, Slco2b1, Alas2, Pkig, Clpx, A2m, Rbm8a, Ppdpf, Swi5, Pgap6, H1f0, Cd74, Mvd, Rcl1, Ei24, Rps8, Dab2ip, Rnf10,
Ypel3, Canx, Gabarap, Bach1, Slc19a2, Pccb, Nit1, Dcxr, Mal2, Acta2, Tln2, Acadvl, Hmgcs1, Otc, Kank1, Ndufa3, Prelid1, Sult1e1, Dnase1l3, Srsf5, Fabp7, Arhgef19, Pxmp2, Pts, Msl2,
Pitpnb, Hacd2, Cyp51, St3gal6, Serpina3n, Aadac, Nsdhl, Selenop, Phb2, Os9, Pdia5, Psma5, Retsat, Serping1, Ttn, Hnrnpk, Rps6, Alcam, Hexa, Ccdc126, Rpl12, Dpp4, Fbxw5, Ccdc47, Lamp2,
Notch2, Carhsp1, Agpat2, Slc38a2, Irf2bpl, Sypl1, Hspe1, Vegfa, Atp6v0b, Asic3, Rida, Bmal1, Cp, G6pc1, Amfr, Rps19, Optn, Sdhb, Adtrp, Znrf1, Aldh3a2, Fam162a, Ctsc, Tyrobp, C1qa,
Adh1c, C4bpb, Apoa5, Ndufb5, Bmp1, Hsd17b6, Gnmt, Litaf, Abhd2, Ang, Map2k5, Slc6a13, Lcat, As3mt, Slc25a25, Enpp3, Gckr, Uqcrh, Ube2f, LOC302085, Osgin1, Itih3, Cpb2, Slc10a1, Ccl6,
Bckdhb, Atf3, Ip6k1, Cd302, Nudt4, Cyp1a2, Atp5mc3, Ctss, Septin9, Adipor2, Mgat3, Slc22a7, Ctla2a, Eef1b2, Hspa5, Msmo1

Set: Nevirapine-200 mg/kg in Saline-Rat-Liver-3d
